Organism: Homo sapiens
Source: Harmonizome dataset CM4AI KOLF21J CRISPRi Gene Perturbation Atlas
Set type: gene perturbation
Association: gene-gene perturbation associations by differential expression of gene A following perturbation of gene B
Measurement: gene expression by RNA-seq

Increased expression (317):
CIMAP2, NECTIN4, C1orf116, C6orf58, ADAMTS18, PCDHB16, OTOGL, GDF6, TAS2R30, TINAG, LTB, DNAI1, ABCG5, BTK, CRYBA4, ZNF230, SPMIP8, NAGS, SLC5A4, H3C13, RSPH6A, CPLX1, ABHD15, BMP5, NPNT,
ERICH6, SMPD3, OLIG1, PAX9, GJB3, HSD3B7, ARHGAP36, CSMD3, SLC22A13, CDKN2B, SLC26A4, NPPC, ROBO4, SPINK4, SCGB3A1, TAX1BP3, PCDHB4, DGAT2L6, HES7, PGBDF, SLC4A9, NME8, ZNF492, COL8A1, SSTR5,
MLNR, TCP11, LGR5, SLC15A5, BRICD5, B3GNT8, B3GNT3, BCAT1, TRPC5OS, MRC1, GRP, REM2, CSNK2A3, OCSTAMP, CRIP1, KCNRG, LYNX1, FBLN5, FBLN7, ARSF, RFPL2, PTGFR, TRPV5, PTGER2, PTGER1,
PRODH, CPB2, CRIP2, FAM181B, DNAAF19, TRPC7, LDB3, KRT86, FMO2, OR51M1, DYNAP, PHTF1, FRK, TRIP11, C7, GSC, CCR9, EXOC3L1, VN1R1, MYH7, TMOD1, NHERF4, C1orf232, H4C12, SPDYE10,
STPG3, TMEM225B, DNAAF6, WDR97, RTL5, BLTP3A, LOC112694756, TLE7, EIF2S3B, PLEKHD1, CFAP45, PDE1B, USH1G, SLC22A16, P2RY2, SRL, NDRG1, FER1L6, GJA4, TMPRSS11A, HLX, SLC6A2, MAP3K7CL, SLC5A7, CDH5,
ZNF99, NCAN, PTTG2, TLR5, S1PR1, MEX3B, CIDEB, MEOX2, OLAH, GOLGA6L4, LGALS7B, CCDC13, TMIE, PTPRQ, ACOT1, LIPJ, CHRNG, MAPK11, CYP2C18, CXCR4, CXCR2, LCN9, UGT2B17, TPSB2, SERINC4,
AKNAD1, APOC4, OR2L3, P2RX1, PCDHA13, C20orf144, SST, C6orf163, SYNE3, CYP4F22, PRSS54, COL11A2, STAB1, C17orf107, IL17REL, CCDC158, KCNK3, GAB3, CH25H, SOWAHD, RAB40A, ACCSL, LCNL1, NEIL2, CD200R1,
OPTC, BHMT, KCNA7, HLA-DMB, GBX1, LMX1B, EOMES, ZPBP, SNAP91, GJC2, BTG4, ART3, ART1, ITGAM, PLA2G2A, LDLRAD1, AGAP2, FAM3D, KLHDC8A, PRPH2, TPTE2, DLX3, ATP10B, DND1, LHX3,
AKR7A3, CD27, QRFP, ORM2, GSC2, RPA4, FZD5, DNAH8, SYTL4, NUDT21, ASCL2, CACNG3, TSKS, REEP1, NAT16, IRF2BP2, TMEM132C, LRRC38, SHISA3, RNASEL, SPDYE2B, PCDHGA11, SOST, A1CF, TMPRSS15,
ANPEP, ICAM2, TMIGD3, SLC22A6, PRRX1, EVPL, HIC1, C9orf50, MAFA, FXYD3, PRDX2, PRG2, SPNS3, GPD1, MYRIP, ANKRD30A, TDO2, AMER2, CARD9, WNK4, HLA-DRB1, LSR, ZMYM3, FAM89A, RGN,
PLEKHG4, LZTR1, FBXO48, TBP, GNG2, EPB41L1, LOC107986837, PNMT, OLFML2B, HSD17B1, XIRP2, VIL1, ADRA2C, SMC1B, LEPR, NDUFS1, EIF5, CEBPZOS, FLAD1, ETV6, MYO6, LTBP2, C1orf74, KCNH5, RNF19B,
GSG1, AKIRIN1, FANCD2, EEF1A2, ZDHHC17, ZBTB32, KNSTRN, EMC7, RNF7, JKAMP, NUP43, EHMT2, TRIM2, NCOA5, PYCR2, ECHS1, SPCS1, IFNLR1, CDCA5, PLEKHG5, ARF1, LSM11, NOL7, ARL17B, SYNPR,
ARFGAP2, KIF5A, CTSA, KRT10, TRAF3, AGPS, PALM, RBX1, GNPAT, ZFAND6, DAG1, NDC1, SPPL3, MADD, GARRE1, ANKRD40, HMMR

Decreased expression (137):
- USP35 (ubiquitin specific peptidase 35)
- HEYL (hes related family bHLH transcription factor with YRPW motif like)
- MYO15B (myosin XVB)
- SIRT4 (sirtuin 4)
- MMD2 (monocyte to macrophage differentiation associated 2)
- THNSL2 (threonine synthase like 2)
- FRRS1L (ferric chelate reductase 1 like)
- IGFBP5 (insulin like growth factor binding protein 5)
- EDN1 (endothelin 1)
- RAD51AP2 (RAD51 associated protein 2)
- KLHL9 (kelch like family member 9)
- ACTG2 (actin gamma 2, smooth muscle)
- SCG2 (secretogranin II)
- GIP (gastric inhibitory polypeptide)
- ST8SIA4 (ST8 alpha-N-acetyl-neuraminide alpha-2,8-sialyltransferase 4)
- SPTBN5 (spectrin beta, non-erythrocytic 5)
- GPR108 (G protein-coupled receptor 108)
- ALOX15B (arachidonate 15-lipoxygenase type B)
- LRRC61 (leucine rich repeat containing 61)
- FCRL5 (Fc receptor like 5)
- GABRA1 (gamma-aminobutyric acid type A receptor subunit alpha1)
- IFI27 (interferon alpha inducible protein 27)
- MBOAT4 (membrane bound ghrelin O-acyltransferase MBOAT4)
- SULT1A3 (sulfotransferase family 1A member 3)
- IQCE (IQ motif containing E)
- CCDC196 (coiled-coil domain containing 196)
- ZNF285 (zinc finger protein 285)
- FAM186B (family with sequence similarity 186 member B)
- RBM44 (RNA binding motif protein 44)
- GNMT (glycine N-methyltransferase)
- FAM133A (family with sequence similarity 133 member A)
- CDC42EP5 (CDC42 effector protein 5)
- NSMCE4A (NSE4A component of SMC5/6 complex)
- PATL2 (PAT1 homolog 2)
- TMEM255A (transmembrane protein 255A)
- DKKL1 (dickkopf like acrosomal protein 1)
- SCO1 (synthesis of cytochrome C oxidase 1)
- EFHB (EF-hand domain family member B)
- FSBP (fibrinogen silencer binding protein)
- PEBP4 (phosphatidylethanolamine binding protein 4)
- PTPRB (protein tyrosine phosphatase receptor type B)
- TSSK6 (testis specific serine kinase 6)
- GABRR1 (gamma-aminobutyric acid type A receptor subunit rho1)
- ELAVL1 (ELAV like RNA binding protein 1)
- CHGA (chromogranin A)
- SPATA6L (spermatogenesis associated 6 like)
- ZNF43 (zinc finger protein 43)
- KIF13A (kinesin family member 13A)
- ST3GAL6 (ST3 beta-galactoside alpha-2,3-sialyltransferase 6)
- FLVCR1 (FLVCR choline and heme transporter 1)
- RUNDC3B (RUN domain containing 3B)
- ZNF585B (zinc finger protein 585B)
- TMEM181 (transmembrane protein 181)
- PPP1R11 (protein phosphatase 1 regulatory inhibitor subunit 11)
- PTPN21 (protein tyrosine phosphatase non-receptor type 21)
- SEPTIN10 (septin 10)
- TBPL1 (TATA-box binding protein like 1)
- CCDC51 (coiled-coil domain containing 51)
- SLC26A6 (solute carrier family 26 member 6)
- BRI3BP (BRI3 binding protein)
- ZFYVE27 (zinc finger FYVE-type containing 27)
- TRAP1 (TNF receptor associated protein 1)
- PSMD10 (proteasome 26S subunit, non-ATPase 10)
- PRPF40B (pre-mRNA processing factor 40B)
- TMEM41B (transmembrane protein 41B)
- UBAC2 (UBA domain containing 2)
- TBC1D10A (TBC1 domain family member 10A)
- ZNF678 (zinc finger protein 678)
- NBPF1 (NBPF member 1)
- SKI (SKI proto-oncogene)
- HINT1 (histidine triad nucleotide binding protein 1)
- EYS (EGF-like photoreceptor maintenance factor)
- KMT2C (lysine methyltransferase 2C)
- PMS1 (PMS1 homolog 1, mismatch repair system component)
- SNN (stannin)
- SNRNP27 (small nuclear ribonucleoprotein U4/U6.U5 subunit 27)
- DNAH11 (dynein axonemal heavy chain 11)
- RNF138 (ring finger protein 138)
- PARP11 (poly(ADP-ribose) polymerase family member 11)
- EBAG9 (estrogen receptor binding site associated antigen 9)
- POLR2A (RNA polymerase II subunit A)
- MRPS11 (mitochondrial ribosomal protein S11)
- GARS1 (glycyl-tRNA synthetase 1)
- UTRN (utrophin)
- CHCHD6 (coiled-coil-helix-coiled-coil-helix domain containing 6)
- MTR (5-methyltetrahydrofolate-homocysteine methyltransferase)
- MARVELD2 (MARVEL domain containing 2)
- KANSL2 (KAT8 regulatory NSL complex subunit 2)
- KCNK12 (potassium two pore domain channel subfamily K member 12)
- BOLA1 (bolA family member 1)
- SLC3A1 (solute carrier family 3 member 1)
- SEC63 (SEC63 protein translocation regulator)
- DCUN1D4 (defective in cullin neddylation 1 domain containing 4)
- CD82 (CD82 molecule)
- TMEM255B (transmembrane protein 255B)
- CCDC142 (coiled-coil domain containing 142)
- HSPB8 (heat shock protein family B (small) member 8)
- SLC35C1 (solute carrier family 35 member C1)
- GAR1 (GAR1 ribonucleoprotein)
- PAPSS2 (3'-phosphoadenosine 5'-phosphosulfate synthase 2)
- SMCO4 (single-pass membrane protein with coiled-coil domains 4)
- MT1E (metallothionein 1E)
- ATP2C1 (ATPase secretory pathway Ca2+ transporting 1)
- EXOSC8 (exosome component 8)
- DDIT3 (DNA damage inducible transcript 3)
- GOLGA6L10 (golgin A6 family like 10)
- VSTM5 (V-set and transmembrane domain containing 5)
- SPN (sialophorin)
- IRF4 (interferon regulatory factor 4)
- RADX (RPA1 related single stranded DNA binding protein, X-linked)
- SRSF3 (serine and arginine rich splicing factor 3)
- BBOF1 (basal body orientation factor 1)
- PHETA2 (PH domain containing endocytic trafficking adaptor 2)
- RPL36A (ribosomal protein L36a)
- ZNF611 (zinc finger protein 611)
- AKT3 (AKT serine/threonine kinase 3)
- SDHAF1 (succinate dehydrogenase complex assembly factor 1)
- ADGRL3 (adhesion G protein-coupled receptor L3)
- ATAD1 (ATPase family AAA domain containing 1)
- CEMIP (cell migration inducing hyaluronidase 1)
- G6PC3 (glucose-6-phosphatase catalytic subunit 3)
- FUBP1 (far upstream element binding protein 1)
- RAB20 (RAB20, member RAS oncogene family)
- FARP2 (FERM, ARH/RhoGEF and pleckstrin domain protein 2)
- BCAS4 (breast carcinoma amplified sequence 4)
- KLHL14 (kelch like family member 14)
- TFAP2C (transcription factor AP-2 gamma)
- H2BC7 (H2B clustered histone 7)
- SLC27A6 (solute carrier family 27 member 6)
- FAM120AOS (family with sequence similarity 120 member A opposite strand)
- MRPS12 (mitochondrial ribosomal protein S12)
- SLC15A1 (solute carrier family 15 member 1)
- RIT2 (Ras like without CAAX 2)
- MKKS (MKKS centrosomal shuttling protein)
- KRTCAP2 (keratinocyte associated protein 2)
- BOC (BOC cell adhesion associated, oncogene regulated)
- MAN2B1 (mannosidase alpha class 2B member 1)

Gene set: PF4
platelet factor 4. This gene encodes a member of the CXC chemokine family. This chemokine is released from the alpha granules of activated platelets in the form of a homotetramer which has high affinity for heparin and is involved in platelet aggregation. This protein is chemotactic for numerous other cell type and also functions as an inhibitor of hematopoiesis, angiogenesis and T-cell function. The protein also exhibits antimicrobial activity against Plasmodium falciparum. [provided by RefSeq, Oct 2014] (NCBI Entrez Gene Database, 5196)
